Organism: Homo sapiens
Source: Harmonizome dataset Carcinogenome Chemical Perturbation Carcinogenicity Signatures
Set type: small molecule perturbation
Association: gene-small molecule perturbation associations by differential expression of gene following small molecule perturbation
Measurement: gene expression by L1000 assay

Increased expression (25):
- CHN1 (chimerin 1)
- IKBKE (inhibitor of nuclear factor kappa B kinase subunit epsilon)
- ADRB2 (adrenoceptor beta 2)
- STIMATE (STIM activating enhancer)
- CCL2 (C-C motif chemokine ligand 2)
- PRR15L (proline rich 15 like)
- CASP2 (caspase 2)
- TXNL4B (thioredoxin like 4B)
- RRAGA (Ras related GTP binding A)
- TIAM1 (TIAM Rac1 associated GEF 1)
- TBC1D31 (TBC1 domain family member 31)
- CCNF (cyclin F)
- RFNG (RFNG O-fucosylpeptide 3-beta-N-acetylglucosaminyltransferase)
- EPHA3 (EPH receptor A3)
- RXYLT1 (ribitol xylosyltransferase 1)
- CYB561 (cytochrome b561)
- TSC22D3 (TSC22 domain family member 3)
- BIRC2 (baculoviral IAP repeat containing 2)
- CDC45 (cell division cycle 45)
- KIF20A (kinesin family member 20A)
- FSD1 (fibronectin type III and SPRY domain containing 1)
- SOCS2 (suppressor of cytokine signaling 2)
- MAGEC2 (MAGE family member C2)
- DLK2 (delta like non-canonical Notch ligand 2)
- AMBN (ameloblastin)

Decreased expression (19):
RPIA TLCD3A IARS2 LDHD ALDH1A1 CDC20 CCNB2 PRPF4 ST6GALNAC2 FASTKD5 GNAS SLC2A6 TLE1 CASP7 OXA1L SUPV3L1 CLK3 XPA CCNH

Gene set: CRCGN008_HEPG2_24H:F02
n-butyl chloride 20.4 um perturbation at 24 h in HEPG2 (Carcinogenome)
